CPC013 SKB 24H-BRD-A45664787-10.0
Homo sapiens, Enrichr library LINCS L1000 Chem Pert

Set type: genes differentially expressed after treatment with a drug or compound
Resource: https://clue.io/

Up-regulated or higher (27):
- INHBE (inhibin subunit beta E)
- BTG4 (BTG anti-proliferation factor 4)
- BABAM2 (BRISC and BRCA1 A complex member 2)
- CASKIN2 (CASK interacting protein 2)
- GZMH (granzyme H)
- APRT (adenine phosphoribosyltransferase)
- ANAPC5 (anaphase promoting complex subunit 5)
- ZNF287 (zinc finger protein 287)
- MRPL12 (mitochondrial ribosomal protein L12)
- EHD1 (EH domain containing 1)
- CACYBP (calcyclin binding protein)
- NXT1 (nuclear transport factor 2 like export factor 1)
- C6orf62 (chromosome 6 open reading frame 62)
- CLDN7 (claudin 7)
- DUSP1 (dual specificity phosphatase 1)
- ADD3 (adducin 3)
- ERG28 (ergosterol biosynthesis 28 homolog)
- GBE1 (1,4-alpha-glucan branching enzyme 1)
- ABCE1 (ATP binding cassette subfamily E member 1)
- DHX38 (DEAH-box helicase 38)
- GCAT (glycine C-acetyltransferase)
- IFT122 (intraflagellar transport 122)
- CRB1 (crumbs cell polarity complex component 1)
- DCTN5 (dynactin subunit 5)
- HSPG2 (heparan sulfate proteoglycan 2)
- BTBD7 (BTB domain containing 7)
- ADH5 (alcohol dehydrogenase 5 (class III), chi polypeptide)

Down-regulated or lower (53):
- CHRNA4 (cholinergic receptor nicotinic alpha 4 subunit)
- SLC27A3 (solute carrier family 27 member 3)
- SLC30A10 (solute carrier family 30 member 10)
- PLXNA1 (plexin A1)
- PGGT1B (protein geranylgeranyltransferase type I subunit beta)
- PRDM16 (PR/SET domain 16)
- RPA1 (replication protein A1)
- SLC38A6 (solute carrier family 38 member 6)
- CTBP2 (C-terminal binding protein 2)
- SSTR3 (somatostatin receptor 3)
- IKBKE (inhibitor of nuclear factor kappa B kinase subunit epsilon)
- PTMA (prothymosin alpha)
- LSM14A (LSM14A mRNA processing body assembly factor)
- CALHM2 (calcium homeostasis modulator family member 2)
- TEAD3 (TEA domain transcription factor 3)
- DBH (dopamine beta-hydroxylase)
- SLC29A1 (solute carrier family 29 member 1 (Augustine blood group))
- PODXL (podocalyxin like)
- NR3C1 (nuclear receptor subfamily 3 group C member 1)
- NR4A2 (nuclear receptor subfamily 4 group A member 2)
- RPL18 (ribosomal protein L18)
- RREB1 (ras responsive element binding protein 1)
- NENF (neudesin neurotrophic factor)
- APBB2 (amyloid beta precursor protein binding family B member 2)
- CD33 (CD33 molecule)
- NQO2 (N-ribosyldihydronicotinamide:quinone dehydrogenase 2)
- PIGB (phosphatidylinositol glycan anchor biosynthesis class B)
- SLC19A4P (solute carrier family 19 member 4, pseudogene)
- LHX1 (LIM homeobox 1)
- MACF1 (microtubule actin crosslinking factor 1)
- ITGA10 (integrin subunit alpha 10)
- PKLR (pyruvate kinase L/R)
- RGS5 (regulator of G protein signaling 5)
- RIMS2 (regulating synaptic membrane exocytosis 2)
- PPP1R14B (protein phosphatase 1 regulatory inhibitor subunit 14B)
- ZKSCAN5 (zinc finger with KRAB and SCAN domains 5)
- KAT8 (lysine acetyltransferase 8)
- RFPL2 (ret finger protein like 2)
- DNAH9 (dynein axonemal heavy chain 9)
- HMOX1 (heme oxygenase 1)
- WNT7A (Wnt family member 7A)
- RFX1 (regulatory factor X1)
- EDA2R (ectodysplasin A2 receptor)
- CDK16 (cyclin dependent kinase 16)
- TSKU (tsukushi, small leucine rich proteoglycan)
- ECPAS (Ecm29 proteasome adaptor and scaffold)
- PCBD1 (pterin-4 alpha-carbinolamine dehydratase 1)
- H2BC8 (H2B clustered histone 8)
- SLC5A6 (solute carrier family 5 member 6)
- KIAA0319L (KIAA0319 like)
- PLSCR2 (phospholipid scramblase 2)
- WSB2 (WD repeat and SOCS box containing 2)
- BCLAF1 (BCL2 associated transcription factor 1)
